Gene set: AG-013608-5949
Species: Homo sapiens
Database: Harmonizome dataset CMAP Signatures of Differentially Expressed Genes for Small Molecules
Set type: small molecule perturbation
Association: gene-small molecule associations by differential expression of gene following small molecule perturbation
Measurement: gene expression by microarray

Increased expression (99):
ADCK2, ARHGAP26, ARHGAP33, ARTN, ATP2A3, ATP6V0E1, ATP9A, ATPAF2, B9D1, BCL11B, CACNB1, CALM1, CAMK2B, CBFA2T3, CBS, CEP68, CGREF1, CHRNB1, CYP26B1, DCTN1, DRP2, ECM1, ERAP1, EXTL3, FYB1,
GABARAPL1, GBP2, GLI2, GRK2, H2AJ, H2BC10, HAUS5, HERC3, HIP1, HPS4, HSF2BP, IFT27, IGHMBP2, KRIT1, LINC00260, LRP1, MARS1, MB, MITF, MMP16, MRPL44, MRPS11, MSX2, MUC5AC, MYOZ3,
MYRF, NAGLU, NF2, NFKBIB, NOL10, NPR2, NUPR1, OASL, OAZ3, OGA, PDGFA, PFDN4, PTP4A3, RFPL3, RNF122, RPRM, RREB1, S100A13, SCAPER, SCN9A, SEL1L, SENP6, SFTPB, SIDT2, SLC12A4,
SMG6, SPINK1, SRD5A3, STAG3, STAG3L4, STYK1, SYNDIG1, TAOK1, TET3, TFAP4, THBD, TMEM231, TMOD1, TNFRSF17, TRADD, TRPM4, UBR2, WIPI2, YEATS4, ZBTB20, ZNF224, ZNF440, ZNF529, ZNF639

Decreased expression (99):
GCNT2, ZNF140, WDR25, SLC5A2, AAAS, CDK18, INF2, ARSB, PHEX, CCN2, MXRA8, WDR33, PLAG1, ZNF141, KCNN1, MEF2D, MAGEA6, CD101, PROM1, NFS1, TMEM53, C1orf21, HTR1E, ARHGAP10, LHX6,
TUBA3C, MEGF8, CENPO, SLC46A3, SLC35C1, PACS1, PRSS53, UBL4A, DGCR11, NRN1, SMAD5-AS1, NSUN6, RALY, SCIN, NECTIN2, MT1HL1, PMFBP1, TNFSF12, ZNF721, SLC31A1, ZNF385D, CFHR2, FOXN2, SNRPN, SECISBP2,
IL24, MMP17, LY6G6C, P2RY13, TIMP4, GATA4, PRDM1, TNS2, RUSC2, MRM1, HOXC8, CHIA, POU5F1B, GADD45G, IRF2BP1, TMEM74B, REXO4, ERCC2, AFAP1, ST3GAL5, RNF126P1, CREB5, TBXAS1, CYP17A1, IFNA14,
NOL12, H2AC18, ZNF484, TRIM25, SULT1A2, JHY, QPCTL, TRMT2A, ARHGEF1, INHBB, CDK3, MTHFS, STARD3, PPCS, PSMB9, ADRA1B, IL36R, ALOX12P2, SENP7, BTF3P12, DEPDC5, CHGA, TYW2, HIVEP3
